Organism: Mus musculus
Source: Enrichr library Disease Perturbations from GEO
Set type: genes differentially expressed in disease samples or models against controls
Resource: http://www.ncbi.nlm.nih.gov/geo/

Up-regulated or higher (203):
Mpo, Ighg3, Rps16-ps2, Anxa1, Xpo7, Ccl5, S100a10, LOC630855, 3930401B19Rik, Ighg, Gpcpd1, Tmcc2, Rtn4, Pglyrp1, Serpina3g, Hemgn, Crip1, Smim14, Plac8, Ighg2b, Rsad2, Hck, Rpl12, Cd79a, LOC664787,
Pira1, H2-Aa, Ermap, Itm2b, Coro1a, Bpgm, Ahsp, H3f3a, Spta1, Shisa5, Ifitm6, Rhob, Ngp, Nt5c3, Tmsb10, Rpl13a, H2-DMb2, Gm4076, Ca1, Ncoa4-ps, Lcn2, Gpx1, Ly6c1, Alas2, Trav9d-3,
Ifitm1, Rps29, Picalm, Ubb-ps, Gdpd3, Cdkn2d, Rabac1, Ctse, Elane, S100a6, Prdx2, Chil3, Lyz2, Hba-a2, Rpl17-ps9, Adgre5, Cd79b, H2-Eb1, Txnip, Rps27rt, H3f5, Cd24a, Slc4a1, Clk1, Malat1,
Igkj1, Klf2, Rpl37a, Ca2, Klf1, Rpl36a, Rnaset2a, Prtn3, Cybb, Cxcr5, S100a9, Eef1a1, Hebp1, Cd55, Ptpn1, Apoe, Rpl39, Ctsb, Spib, Ctsg, Slc25a37, Ctss, Rps15, Acp5, Ly6d,
Tyrobp, Hbb-b1, Tmem123, Tmsb4x, Rpl34, Rpl38, Hbb-b2, Isca1, Mki67, Rplp0, Creg1, Cst3, Slpi, Cxcr4, Hp, Ighg1, Ppdpf, Dusp1, Aqp1, Trim10, LOC100041885, Crbn, Sla, Cldn13, Tent5c,
Psap, Cd2, BC094435, Cyba, Cd3d, Jchain, Fech, Alox5ap, Stk38, Rps3a1, LOC100048552, Hmbs, Ccndbp1, Rps25, Iglv1, B2m, Blk, Mkrn1, Ezr, Urod, Rpl17-ps10, Rac2, H2-Ab1, Fam117a, 1110059E24Rik,
Kctd12, Alad, Ptpn22, Lsp1, Rps7, Fos, E430024C06RIK, Tcra, Ubac1, S100a11, Gmfg, Rhag, LOC100503721, Serinc3, LOC433053, Ltb, Serpinb1a, Ifitm3, Cd37, Scand1, Camp, Rps14, Btg1, Lyz1, Mcl1,
Rpl27a, Ets1, 1200015M12Rik, Tsc22d3, Rps15a, Rhd, Rpl13, Gypa, Psenen, Marchf2, Rasa3, Napsa, Gm10268, Igkv8-30, Emp3, Blvrb, Use1, Ptprcap, Rps24, Plbd1, Rps5, S100a8, GM6453, Cyp4f18, Igh-VJ558,
Rps28, Snca, Ltf

Down-regulated or lower (397):
Acsl5, Actg1, Adh5, Ahcy, Aicda, Akr1a1, Aldh9a1, Aldoa, Alyref, Anp32b, Anp32e, Apex1, Arpc2, Arpc3, Arpc5l, Atp5f1a, Atp5f1d, Atp5mc3, Atp5me, Atp5mf, Atp5pb, Atp5pf, Atp5po, Banf1, Batf,
Bcl2a1a, Blnk, Bnip3, Bzw1, C1qbp, Cacybp, Calm1, Calr, Capza1, Cbfb, Ccl22, Ccl3, Ccna2, Ccnd2, Cct2, Cct3, Cct5, Cct6a, Cct7, Cct8, Cd52, Cd53, Cd83, Cdk1, Cdk2ap1,
Cdk4, Cdv3, Cfl1, Chchd2, Ciao2a, Cisd1, Cks1b, Cks2, Clic1, Clta, Cops3, Cox17, Cox4i1, Cox5a, Cox5b, Cox6a1, Cox6b1, Cox7a2, Cs, Cse1l, Csnk2b, Ctsc, Cyc1, Dbi, Ddx1,
Ddx39a, Ddx3x, Dennd11, Dhx15, Dnaja1, Dnajc7, Dnajc9, Dynll1, Eef1g, Eef2, Egr2, Eif1, Eif2s3x, Eif3c, Eif3d, Eif3g, Eif3i, Eif4a1, Eif4a3, Eif4g2, Eif4h, Eif5, Eif5a, Eif6, Emg1,
Eno1b, Eprs1, Erh, Esd, Ewsr1, Ezh2, Fabp5, Fam162a, Fbl, Fcer2a, Fcgr2b, Fdps, Fen1, Fh1, Fkbp3, Gapdh, Gdi2, Cycs, Gm10709, Gm11847, Gm13430, Gm16374, GM19420, Gm2223, Gm2710,
Gm3150, GM3601, Gm5643, Gm6788, Gm8225, Gm9790, Gng10, Gpi1, H2-L, Hax1, Hells, Hmgb1, Hmgb2, Hmgcs1, Hmgn1, Hmgn2-ps1, Hmgn3, Hnrnpa1, Hnrnpa2b1, Hnrnpa3, Hnrnpab, Hnrnpc, Hnrnpd, Hnrnpf, Hnrnpk,
Hnrnpu, Hprt1, Hsp90aa1, Hsp90ab1, Hsp90b1, Hspa4, Hspa5, Hspa8, Hspd1, Hspe1, Idi1, Ifi27l2a, Ifi47, Igkv6-25, Il4i1b, Impdh2, Irag2, Irf8, Isyna1, Kpna2, Kpnb1, Ldha, LOC100045866, LOC100503055, LOC100504949,
Lpxn, Lsm3, Lsm5, Lsm8, Lyar, Macroh2a1, Mad2l1, Magoh, Manf, Mcm3, Mcm4, Mcm5, Mcm6, Mcm7, Mcts1, Mdh2, Micos10, Mif, Morf4l1, Morf4l1-ps1, Morf4l2, Mrfap1, Mrpl12, Mrpl18, Mrpl30,
Mrpl45, Mrps15, Ms4a4c, Msmo1, Nap1l1, Ndufa1, Ndufa12, Ndufa2, Ndufab1, Ndufb5, Ndufb6, Ndufb7, Ndufb8, Ndufc1, Ndufv2, Nedd8, Nfkb1, Nfkbia, Nhp2, Nme2, Nono, Nop56, Nop58, Npc2, Npm1,
Nsun2, Nucleolin, Nudc, Nudt21, Nutf2, Ostc, P4hb, Pabpn1, Paics, Pbdc1, Pcbp1, Pcbp2, Pclaf, Pcna, Pdap1, Pdcd5, Pdia3, Pdia6, Pebp1, Pfkl, Pfn1, Pgam1, Pgk1, Phb2, Phf5a,
Phgdh, Pim2, Pkm, Pno1, Polr2l, Pomp, Pou2af1, Ppa1, Ppia, Ppib, Ppid, Ppp1ca, Prdx1, Prelid1, Prkar1a, Prmt1, Psat1, Psma2, Psma3, Psma4, Psma5, Psma6, Psmb3, Psmb4, Psmb6,
Psmb7, Psmc2, Psmc3, Psmc4, Psmd14, Psmd6, Psmd8, Psme2, Ptges3, Ptma, Qdpr, Rab5if, Rad23b, Ran, Ranbp1, Rbbp4, Rbbp7, Rbmxl1, Rilpl2, Rnps1, Rpa1, Rpl10, Rpl11, Rpl14, Rpl14-ps1,
Rpl22, Rpl28, Rpl36, Rpl4, Rpl7, Rpn1, Rps12, Rps2, Rps27l, Rps8, Rrm1, Rrm2, Rrs1, Rtraf, Rwdd1, Saa3, Samsn1, Sap18b, Sar1b, Scd2, Sdf2l1, Sdhb, Sec61g, Selenoh, Selenow,
Septin7, Serbp1, Set, Slbp, Slc25a3, Slc25a4, Slc25a5, Slc38a2, Slfn2, Snrpa1, Snrpd2, Snrpe, Snrpg, Snu13, Snx5, Acat2, Sqle, Srm, Srsf1, Srsf2, Srsf9, Ssr3, Ssrp1, Stmn1, Sub1,
Sucla2, Sumo1, Sumo2, Swap70, Syngr2, Tceal9, Tcp1, Tfdp1, Timcc, Timm23, Tipin, Tkt, Tma7, Tmem243, Tnfrsf13b, Tnfrsf13c, Tomm20, Tomm5, Tomm6, Top2a, Topbp1, Tpi1, Tpm4, Tra2b, Trim30a,
Tuba1b, Tubb5, Txn1, U2af1, Uba2, Ube2e1, Uhrf1, Uqcrb, Uqcrc2, Uqcrh, Usp1, Utp3, Vbp1, Vcp, Vdac1, Vdac2, Vdac3, Ybx1, Ybx3, Ywhae, Zc3h15, Zfp36l1

Gene set: diffuse large B-cell lymphoma DOID-0050745 mouse GSE6136 sample 686
Study: GSE6136
